BRD-K29415052_NVP-BGT226_MCF7_24_h_0.04_um
Homo sapiens, Harmonizome dataset LINCS L1000 CMAP Signatures of Differentially Expressed Genes for Small Molecules

Set type: small molecule perturbation
Association: gene-small molecule associations by differential expression of gene following small molecule perturbation
Measurement: gene expression by L1000 assay

Increased expression (160):
1060P11.3, ABCC3, AGR2, ALDH1A1, AMIGO2, ANKRD10, APOD, AREG, ARHGAP12, ASPN, BIK, BTG1, BTG2, C1S, CAMK2N1, CCN1, CCN2, CCNG2, CD55, CDK19, CEACAM6, CFTR, CMAHP, COL10A1, CRISP3,
CRISPLD2, CST1, CST4, CTSA, CTSB, CTSL, CYP1B1, DCN, DDIT4, DNMBP, DUSP1, DUSP4, DUSP5, EGR1, EIF4B, ERBB2, ERBB3, FAP, FBLN1, FBXW4, FHL2, FOXO3, FOXO4, GALNT7, GATA3,
GDF15, GOLGA8A, GOLGA8B, GPATCH8, GPNMB, GRN, GUSB, H2AC25, H2AC6, HBP1, HES1, HLA-E, HSPA2, IDS, IFITM1, IGBP1, IL1R1, INPP4B, IRS1, IRS2, ITGB5, ITGBL1, KCNN4, KDM3A, KLF5,
KLHL24, KRT18, KYNU, LAMB3, LCN2, LETMD1, LGALS3, LOC100272216, LXN, MAFF, MAP2K5, MARCHF8, MCOLN1, MFAP5, MKRN1, MLPH, MMP12, MMP7, MUC5B, MVP, MXI1, MYC, N4BP2L2, NBR1, NEAT1,
NEU1, NR4A2, NRIP1, NT5E, OGA, OLFM4, OPTN, PABPC4, PAWR, PCMTD2, PDCD4, PERP, PIK3IP1, PLCB4, PNMA2, PPA1, PROM1, PSAP, QPCT, RAP1GAP, RARRES1, RIOK3, RND3, SAT1, SELENOP,
SEMA3C, SLC12A2, SLC16A6, SMAD3, SNCA, SNHG32, SPATA20, SPOCK1, SQSTM1, SRPX, ST3GAL5, ST6GALNAC2, STX1A, SVEP1, SVIL, TBC1D8, TBX3, TFAP2B, TGM2, TMC5, TMPRSS2, TPP1, TRIM8, TSC22D1, TSC22D3,
TXNIP, USP9X, VCL, VIM, VPS13B, WDR45, WIPI1, XIST, YPEL5, ZNF277

Decreased expression (123):
- MCAM (melanoma cell adhesion molecule)
- GINS1 (GINS complex subunit 1)
- UBE2N (ubiquitin conjugating enzyme E2 N)
- EPHA3 (EPH receptor A3)
- MAD2L1 (mitotic arrest deficient 2 like 1)
- NAT1 (N-acetyltransferase 1)
- LMNB1 (lamin B1)
- FABP5 (fatty acid binding protein 5)
- ENO1 (enolase 1)
- RRM1 (ribonucleotide reductase catalytic subunit M1)
- MYBL2 (MYB proto-oncogene like 2)
- MCM4 (minichromosome maintenance complex component 4)
- SKP2 (S-phase kinase associated protein 2)
- PCLAF (PCNA clamp associated factor)
- SPC25 (SPC25 component of NDC80 kinetochore complex)
- NTRK2 (neurotrophic receptor tyrosine kinase 2)
- CCNA2 (cyclin A2)
- IGFBP5 (insulin like growth factor binding protein 5)
- FBXO5 (F-box protein 5)
- PHGDH (phosphoglycerate dehydrogenase)
- CSRP2 (cysteine and glycine rich protein 2)
- SDC2 (syndecan 2)
- AGT (angiotensinogen)
- DDX3Y (DEAD-box helicase 3 Y-linked)
- NCAPG (non-SMC condensin I complex subunit G)
- TAGLN2 (transgelin 2)
- HS3ST1 (heparan sulfate-glucosamine 3-sulfotransferase 1)
- DLGAP5 (DLG associated protein 5)
- PARP2 (poly(ADP-ribose) polymerase 2)
- ATAD2 (ATPase family AAA domain containing 2)
- CPE (carboxypeptidase E)
- OIP5 (Opa interacting protein 5)
- CKS1B (CDC28 protein kinase regulatory subunit 1B)
- SRM (spermidine synthase)
- MCM6 (minichromosome maintenance complex component 6)
- TMSB15A (thymosin beta 15A)
- NCAPH (non-SMC condensin I complex subunit H)
- NREP (neuronal regeneration related protein)
- FOXM1 (forkhead box M1)
- MYCBP (MYC binding protein)
- CDK1 (cyclin dependent kinase 1)
- MCM5 (minichromosome maintenance complex component 5)
- RFC2 (replication factor C subunit 2)
- GRWD1 (glutamate rich WD repeat containing 1)
- RAD51C (RAD51 paralog C)
- RPA3 (replication protein A3)
- FEN1 (flap structure-specific endonuclease 1)
- CDC25A (cell division cycle 25A)
- TACC3 (transforming acidic coiled-coil containing protein 3)
- CENPN (centromere protein N)
- CA2 (carbonic anhydrase 2)
- GPX3 (glutathione peroxidase 3)
- RBP1 (retinol binding protein 1)
- LIG1 (DNA ligase 1)
- YKT6 (YKT6 vesicular SNARE protein)
- PBK (PDZ binding kinase)
- GGH (gamma-glutamyl hydrolase)
- ASF1B (anti-silencing function 1B histone chaperone)
- MELK (maternal embryonic leucine zipper kinase)
- G3BP1 (G3BP stress granule assembly factor 1)
- ITM2A (integral membrane protein 2A)
- ZWINT (ZW10 interacting kinetochore protein)
- IFIT1 (interferon induced protein with tetratricopeptide repeats 1)
- DTL (denticleless E3 ubiquitin protein ligase adapter)
- DSCC1 (DNA replication and sister chromatid cohesion 1)
- TRIP13 (thyroid hormone receptor interactor 13)
- TMPO (thymopoietin)
- RFC3 (replication factor C subunit 3)
- RAD51 (RAD51 recombinase)
- SMC2 (structural maintenance of chromosomes 2)
- ID3 (inhibitor of DNA binding 3)
- BID (BH3 interacting domain death agonist)
- CDCA4 (cell division cycle associated 4)
- DLK1 (delta like non-canonical Notch ligand 1)
- CDKN3 (cyclin dependent kinase inhibitor 3)
- ORC6 (origin recognition complex subunit 6)
- PLK1 (polo like kinase 1)
- ACAT2 (acetyl-CoA acetyltransferase 2)
- ENPP2 (ectonucleotide pyrophosphatase/phosphodiesterase 2)
- MCM3 (minichromosome maintenance complex component 3)
- AUTS2 (activator of transcription and developmental regulator AUTS2)
- UBE2C (ubiquitin conjugating enzyme E2 C)
- TIPIN (TIMELESS interacting protein)
- NDUFAB1 (NADH:ubiquinone oxidoreductase subunit AB1)
- BIRC5 (baculoviral IAP repeat containing 5)
- CENPA (centromere protein A)
- EXO1 (exonuclease 1)
- CDC6 (cell division cycle 6)
- DCK (deoxycytidine kinase)
- ISOC1 (isochorismatase domain containing 1)
- CDC42 (cell division cycle 42)
- CNN3 (calponin 3)
- KIF20A (kinesin family member 20A)
- CDCA3 (cell division cycle associated 3)
- EREG (epiregulin)
- TK1 (thymidine kinase 1)
- MCM10 (minichromosome maintenance 10 replication initiation factor)
- RNASEH2A (ribonuclease H2 subunit A)
- NES (nestin)
- SERPINA1 (serpin family A member 1)
- ASF1A (anti-silencing function 1A histone chaperone)
- TPX2 (TPX2 microtubule nucleation factor)
- KIF14 (kinesin family member 14)
- PCNA (proliferating cell nuclear antigen)
- RAD51AP1 (RAD51 associated protein 1)
- USP13 (ubiquitin specific peptidase 13)
- DHFR (dihydrofolate reductase)
- PLCXD1 (phosphatidylinositol specific phospholipase C X domain containing 1)
- TMEM47 (transmembrane protein 47)
- SERPINA6 (serpin family A member 6)
- GINS2 (GINS complex subunit 2)
- NEK2 (NIMA related kinase 2)
- CCNB2 (cyclin B2)
- SEPHS1 (selenophosphate synthetase 1)
- DOK5 (docking protein 5)
- PXMP2 (peroxisomal membrane protein 2)
- ISG15 (ISG15 ubiquitin like modifier)
- RFC4 (replication factor C subunit 4)
- SHCBP1 (SHC binding and spindle associated 1)
- CX3CR1 (C-X3-C motif chemokine receptor 1)
- FABP7 (fatty acid binding protein 7)
- RFC5 (replication factor C subunit 5)
- POLE2 (DNA polymerase epsilon 2, accessory subunit)
